Organism: Homo sapiens
Source: Enrichr library LINCS L1000 Chem Pert
Set type: genes differentially expressed after treatment with a drug or compound
Resource: https://clue.io/

Up-regulated or higher (78):
- ABCA5 (ATP binding cassette subfamily A member 5)
- ADH5 (alcohol dehydrogenase 5 (class III), chi polypeptide)
- ALOX5AP (arachidonate 5-lipoxygenase activating protein)
- APOE (apolipoprotein E)
- APRT (adenine phosphoribosyltransferase)
- ATF5 (activating transcription factor 5)
- C1orf116 (chromosome 1 open reading frame 116)
- CAPRIN1 (cell cycle associated protein 1)
- CBLL1 (Cbl proto-oncogene like 1)
- CCL17 (C-C motif chemokine ligand 17)
- CCNC (cyclin C)
- CCND2 (cyclin D2)
- CENPN (centromere protein N)
- CEP104 (centrosomal protein 104)
- CHML (CHM like Rab escort protein)
- CMPK1 (cytidine/uridine monophosphate kinase 1)
- COX7A2 (cytochrome c oxidase subunit 7A2)
- CPNE3 (copine 3)
- CXCR4 (C-X-C motif chemokine receptor 4)
- DIMT1 (DIM1 rRNA methyltransferase and ribosome maturation factor)
- DLEC1 (DLEC1 cilia and flagella associated protein)
- DLGAP2 (DLG associated protein 2)
- DPT (dermatopontin)
- EI24 (EI24 autophagy associated transmembrane protein)
- ELF5 (E74 like ETS transcription factor 5)
- EPB41L1 (erythrocyte membrane protein band 4.1 like 1)
- FAM135A (family with sequence similarity 135 member A)
- GNA11 (G protein subunit alpha 11)
- GNAI3 (G protein subunit alpha i3)
- GOLGA2 (golgin A2)
- HMBS (hydroxymethylbilane synthase)
- HSPG2 (heparan sulfate proteoglycan 2)
- HUS1 (HUS1 checkpoint clamp component)
- IDH3A (isocitrate dehydrogenase (NAD(+)) 3 catalytic subunit alpha)
- IFT81 (intraflagellar transport 81)
- INHBE (inhibin subunit beta E)
- INKA2 (inka box actin regulator 2)
- INPP5D (inositol polyphosphate-5-phosphatase D)
- JMJD7 (jumonji domain containing 7)
- KCNJ12 (potassium inwardly rectifying channel subfamily J member 12)
- KCNMA1 (potassium calcium-activated channel subfamily M alpha 1)
- LILRB3 (leukocyte immunoglobulin like receptor B3)
- MAP2K2 (mitogen-activated protein kinase kinase 2)
- MEAK7 (MTOR associated protein MEAK7)
- MEIS3P1 (Meis homeobox 3 pseudogene 1)
- MT1G (metallothionein 1G)
- MTMR7 (myotubularin related protein 7)
- NBR1 (NBR1 autophagy cargo receptor)
- NCR3 (natural cytotoxicity triggering receptor 3)
- NFIB (nuclear factor I B)
- NMT1 (N-myristoyltransferase 1)
- NOTCH1 (notch receptor 1)
- NPHS2 (NPHS2 stomatin family member, podocin)
- NPM1 (nucleophosmin 1)
- NRSN2 (neurensin 2)
- ODR4 (odr-4 GPCR localization factor homolog)
- OLFML2B (olfactomedin like 2B)
- P2RY14 (purinergic receptor P2Y14)
- P4HA2 (prolyl 4-hydroxylase subunit alpha 2)
- PATJ (PATJ crumbs cell polarity complex component)
- PKP3 (plakophilin 3)
- PLCB3 (phospholipase C beta 3)
- PLCE1 (phospholipase C epsilon 1)
- RAD50 (RAD50 double strand break repair protein)
- RASA1 (RAS p21 protein activator 1)
- RBCK1 (RANBP2-type and C3HC4-type zinc finger containing 1)
- RFC5 (replication factor C subunit 5)
- RTN3 (reticulon 3)
- STX1A (syntaxin 1A)
- SYTL2 (synaptotagmin like 2)
- TRIB3 (tribbles pseudokinase 3)
- UTP14A (UTP14A small subunit processome component)
- WASHC3 (WASH complex subunit 3)
- WWC2 (WW and C2 domain containing 2)
- ZWILCH (zwilch kinetochore protein)
- ZWINT (ZW10 interacting kinetochore protein)
- ZXDB (zinc finger X-linked duplicated B)
- ZXDC (ZXD family zinc finger C)

Down-regulated or lower (55):
- ABHD2 (abhydrolase domain containing 2, acylglycerol lipase)
- ADGRE5 (adhesion G protein-coupled receptor E5)
- ADM (adrenomedullin)
- AP3D1 (adaptor related protein complex 3 subunit delta 1)
- ASF1B (anti-silencing function 1B histone chaperone)
- B4GALT1 (beta-1,4-galactosyltransferase 1)
- BMAL1 (basic helix-loop-helix ARNT like 1)
- CALM1 (calmodulin 1)
- CCL18 (C-C motif chemokine ligand 18)
- CCL5 (C-C motif chemokine ligand 5)
- CDC5L (cell division cycle 5 like)
- CEP97 (centrosomal protein 97)
- CETN2 (centrin 2)
- CNOT6 (CCR4-NOT transcription complex subunit 6)
- CPNE3 (copine 3)
- CRIPT (CXXC repeat containing interactor of PDZ3 domain)
- CRYGC (crystallin gamma C)
- CYP1A1 (cytochrome P450 family 1 subfamily A member 1)
- DPH2 (diphthamide biosynthesis 2)
- EAF2 (ELL associated factor 2)
- EHMT1 (euchromatic histone lysine methyltransferase 1)
- ERLIN1 (ER lipid raft associated 1)
- ESR1 (estrogen receptor 1)
- ESS2 (ess-2 spliceosome associated protein)
- FFAR2 (free fatty acid receptor 2)
- FMO2 (flavin containing dimethylaniline monoxygenase 2)
- FPGS (folylpolyglutamate synthase)
- FTSJ1 (FtsJ RNA 2'-O-methyltransferase 1)
- GABRR2 (gamma-aminobutyric acid type A receptor subunit rho2)
- GINS1 (GINS complex subunit 1)
- GTSE1 (G2 and S-phase expressed 1)
- HAX1 (HCLS1 associated protein X-1)
- HCG4B (HLA complex group 4B)
- HEBP1 (heme binding protein 1)
- HFE (homeostatic iron regulator)
- HLA-DOA (major histocompatibility complex, class II, DO alpha)
- HNF4A (hepatocyte nuclear factor 4 alpha)
- IGF2R (insulin like growth factor 2 receptor)
- IKBKB (inhibitor of nuclear factor kappa B kinase subunit beta)
- KCTD5 (potassium channel tetramerization domain containing 5)
- KYAT3 (kynurenine aminotransferase 3)
- NALF2 (NALCN channel auxiliary factor 2)
- NHLRC2 (NHL repeat containing 2)
- NUDT7 (nudix hydrolase 7)
- NUP62 (nucleoporin 62)
- NUS1P3 (NUS1 pseudogene 3)
- PIK3R3 (phosphoinositide-3-kinase regulatory subunit 3)
- PLEKHH3 (pleckstrin homology, MyTH4 and FERM domain containing H3)
- POP4 (POP4 ribonuclease P/MRP subunit)
- PSMB10 (proteasome 20S subunit beta 10)
- RECK (reversion inducing cysteine rich protein with kazal motifs)
- RFX5 (regulatory factor X5)
- SH3BP5 (SH3 domain binding protein 5)
- SLC5A6 (solute carrier family 5 member 6)
- SOX11 (SRY-box transcription factor 11)

Gene set: CPC006 TYKNU 6H-tg101348-11.1
